CRCGN017_MCF10A.WT.HP_24H:E06
Homo sapiens, Harmonizome dataset Carcinogenome Chemical Perturbation Carcinogenicity Signatures

3-chloro-4-(dichloromethyl)-5-hydroxy-2(5h)-furanone 11.5 um perturbation at 24 h in MCF10A.WT.HP (Carcinogenome)

Set type: small molecule perturbation
Association: gene-small molecule perturbation associations by differential expression of gene following small molecule perturbation
Measurement: gene expression by L1000 assay

Increased expression (14):
- ST3GAL5 (ST3 beta-galactoside alpha-2,3-sialyltransferase 5)
- PPARG (peroxisome proliferator activated receptor gamma)
- PTGS2 (prostaglandin-endoperoxide synthase 2)
- E2F2 (E2F transcription factor 2)
- ID2 (inhibitor of DNA binding 2)
- ANO1 (anoctamin 1)
- PPP1R13B (protein phosphatase 1 regulatory subunit 13B)
- HBB (hemoglobin subunit beta)
- USP6NL (USP6 N-terminal like)
- DENND2D (DENN domain containing 2D)
- SGCB (sarcoglycan beta)
- ACAA1 (acetyl-CoA acyltransferase 1)
- DHRS2 (dehydrogenase/reductase 2)
- SPTAN1 (spectrin alpha, non-erythrocytic 1)

Decreased expression (16):
KRT14 CD81 TSPAN4 GDF15 MRPS16 NPDC1 IARS2 SLC5A6 DHRS7 TUBB6 TXNDC9 SGK1 SNCA FBXO21 RALGDS PRR7
